BRD-K19220233_JNK-9L_HA1E_24_h_3.33_um
Homo sapiens, Harmonizome dataset LINCS L1000 CMAP Signatures of Differentially Expressed Genes for Small Molecules

Set type: small molecule perturbation
Association: gene-small molecule associations by differential expression of gene following small molecule perturbation
Measurement: gene expression by L1000 assay

Increased expression (212):
SULF1, DKK3, CD44, CRABP1, COL21A1, JAG1, COL1A2, RGS5, SCG5, MEF2C, PRSS21, CXCL13, HMGA1, NEBL, COL5A2, GPM6A, ZNF331, C1QB, IDS, KCNJ2, FOSB, RNF128, SELENOP, CD163, COL10A1,
CTSS, HSD11B1, RPL31, GSN, C2, PTGS1, ADGRF5, CD93, PCOLCE2, SPON1, TIMP3, FOS, PLVAP, PLTP, STC1, ASPN, SFRP4, DHRS3, TPD52, CD302, FBLN1, H1-2, RARRES2, SLC6A8, LYZ,
ADH1B, INAVA, LTBP1, CEBPD, F13A1, EPHX1, ERBB4, SERPINA5, EPAS1, COL6A1, ANO1, TPSAB1, SSPN, DUSP4, TMEM231, LTB, ZNF264, GLUL, ADD3, GUSBP3, GSAP, VWA5A, TYROBP, MXRA5, TMEM45A,
1060P11.3, RGCC, ZNF91, COLEC12, ALDH5A1, PLPPR4, SIDT1, NQO1, ITPR1, TMEM158, LRRC17, BHLHE40, ANGPTL2, GLT8D2, FOXF2, HLA-E, OGFOD3, CDC50B, F3, MECOM, CD74, AKR1C3, VEGFA, SERPING1, GPNMB,
ABCA1, RNASE1, IL7R, SH3BGRL, ITGA4, CXCR4, SERPINF1, CADM1, ATF3, PTPRC, TWIST1, SPDEF, FEZ1, BLNK, NCF2, COL3A1, IL13RA2, A2M, TPSB2, IFITM2, BTG2, CLEC10A, AQP1, PCLO, FRMD4B,
CPE, EDNRA, NID1, CHI3L1, CXCL9, CCL8, RNASET2, PTN, PRKAR2B, EGFL6, IGSF6, CEP70, H2BC5, FCGR1BP, RGS16, CXCL10, AOC3, GFOD1, PEG3, SERPINA3, SYBU, ITFG1, APOE, CFI, LAMP3,
COL6A3, CCL5, MMP9, ST18, PARM1, CCRL2, IFI27, IFITM1, IRF6, TCTN1, LAMP2, EPCAM, CYBB, CCL4, C1QA, CLEC2B, CTSK, ADIRF, MS4A4A, S100A8, ENPP2, SPARCL1, CPM, EFHC2, MSR1,
EIF5A, TPP1, FCER1G, VTCN1, SERPINA1, MDFIC, FXYD3, GEM, IFI6, EXPH5, BIK, FRZB, NR4A2, CYP4B1, LDOC1, SIK1, ITM2A, SCGB2A1, HLA-DQA1, ESR1, GZMK, TOX, SAT1, FLT1, LGALS3BP,
FOLR1, MAN1C1, CA2, CD84, PCOLCE, EGR1, CSTA, LAPTM5, ISYNA1, COL11A1, CDH11, IL1A

Decreased expression (85):
ABL1 ACSL1 ADGRG2 AKR1B10 AMD1 ASCC3 ATG3 ATP1B1 AURKA BLMH CCNA2 CDC20 CDC25A CDC25B CKS2 CRISPLD2 CRYAB CSE1L CXCL5 CYP1B1 DLGAP5 DNAJB1 DNAJC9 DRG1 EIF4E
GINS2 GRSF1 HDAC2 HMGCS1 HOXA5 HOXC6 HSPA8 IGFBP4 KRT7 LBR LSM6 LXN MARCKS MELK MET MRPS2 MYBPC1 NNMT NOP56 PACSIN2 PARP2 PAX8 PCM1 PCNA PDS5A
PFKP PLK1 PNP POLE2 POP4 PSMG1 RACGAP1 RAE1 RCHY1 RFC4 S100A10 SERBP1 SLC7A1 SPTLC2 SYNCRIP TBC1D4 TIMM9 TMEM100 TMPO TNS1 TRAPPC3 TRAPPC4 TUBB2A TUBB3 TUBB4B
TXLNA TXNDC9 UBR7 UNG USP1 VCAN VPS26A VRK1 XBP1 YWHAE
